# RXFP4 knockdown 96h HEPG2

Organism: Homo sapiens
Source: Enrichr library L1000 Kinase and GPCR Perturbations
Set type: genes differentially expressed after knockdown, knockout, mutation or overexpression of the named gene
Resource: https://clue.io/

Up-regulated or higher (300):
AAMP, ACOX1, ADRB1, AGER, AMBN, ANKRA2, APC, APOE, ARHGEF15, ARNT, ASGR2, ATP1B2, ATP2B3, ATPAF2, BAAT, BMP8B, BRD7, CARTPT, CCAR2, CCDC134, CD14, CD300A, CDHR5, CELA2A, CELA3B,
CEP290, CEP63, CHRM4, CNN1, CNNM4, CNR2, CNTFR, CR1, CRACDL, CREBZF, CRHR1, CRYBG2, CYP2A7P1, CYP2J2, CYP4F11, DAXX, DDX49, DGKI, DHRS12, DLK2, DNALI1, EDN2, EFR3B, EIF3M, ELP4,
EPHB2, EPO, ERC2-IT1, ESPL1, EXOSC1, F10, F11, FADS1, FAM215A, FAM90A1, FBXO4, FBXW10B, FFAR3, FH, FLJ13224, FMO4, FOXD3, FOXE1, FOXL1, FOXN3-AS2, FTCD, FTH1, FZD5, GALT, GATC,
GCAT, GCK, GCKR, GDF15, GDPD5, GINS4, GJA5, GOLGA2P5, GPR45, GPR50, GPR68, GPR88, GRIK1, GRIN2D, GSC2, GSTA3, GSTM4, GSTZ1, H3-4, H4C7, HCN4, HDGFL3, HFE, HMGN2, HNF1A,
HNF4A, HPN, HR44, HRH2, HTR4, IDS, IFIH1, IFNGR2, IGF2R, IGKC, IL10, INPP4A, INS, INSL6, INTS15, IRF2BP1, IRX4, ITGAX, KANSL2, KCND3, KCTD20, KIF25-AS1, KISS1, KLHL12, KLHL28,
KRT19P2, KRT32, LAMB4, LHX2, LILRP2, LIMS3, LIPA, LLPH, LMTK2, LOC100130331, LOC100131825, LOC100506571, LOC100507424, LOC400084, LRIT1, LYZL6, MAOB, MAP3K3, MAP4K4, MAZ, MCAT, MCPH1, METTL22, MFSD6, MGAT5,
MIP, MS4A5, MT3, MT4, MTMR3, MYCN, MYCT1, MYF5, MYH7, MYL7, MYL9, MYO15A, NAA11, NAGPA, NCAN, NDUFAF5, NDUFB7, NEURL1, NEUROG1, NEUROG2, NEUROG3, NGB, NHEJ1, NHERF2, NINJ1,
NLRP2, NMRK1, NOL3, NPR3, NR2F6, NR6A1, NRDE2, NUDT2, NXN, NXPH4, ONECUT1, OR10H1, OR1G1, OR2J3, OR2S2, OR5I1, ORM1, P2RX2, P2RY6, PACC1, PARD6A, PAX3, PCDHB8, PDE4A, PDX1,
PI4KB, PIAS1, PITPNM1, PKLR, PLA2G2E, PLA2G5, PLCH1, PLEKHA2, PLXNA1, PNLIPRP1, POU3F3, PPARA, PPP1R37, PPP4R2, PPY, PRICKLE3, PRPH2, PSME3IP1, PTPRJ, PVT1, PYGO1, RAB2A, RAB40C, RACK1, RAD51D,
RBBP9, RBFA, RBM19, REG1CP, RFC4, RLBP1, RRH, RS1, RSL1D1, S100A5, S1PR5, SAMD14, SARDH, SART3, SCAP, SCARB2, SERPINF2, SIRT5, SLC12A4, SLC16A8, SLC1A4, SLC22A11, SLC38A10, SLC52A1, SLC67A2,
SLC6A13, SLC6A5, SLC8B1, SLC9A6, SMAD4, SMUG1, SNCG, SNX29, SOX5, SPATA1, SPRING1, SRF, SYN3, TACR2, TAPBP, TAS2R13, TAT, TEX13A, TEX13B, TGFBI, TGS1, THRA, TIAM2, TLX3, TMEM39A,
TMEM74B, TPPP, TREH, TRHR, TRIM26, TSHZ2, TTC22, TUBA8, UBA5, UBE2O, UBXN2B, UBXN7, UCKL1, UNKL, USP27X, XCR1, XPNPEP3, XYLB, YIPF4, ZFR2, ZIM2, ZNF280B, ZNF304, ZNF580, ZNF79

Down-regulated or lower (300):
ABCC3, ABCF2, ABHD11, ABHD5, ACOT9, ACTN4, ACTR3, ADAM17, ADAM20, ADPRM, AHSP, AKAP4, AKAP8, ALLC, ANKFY1, AP3M2, APEX1, APOBEC1, ARMC8, ASIC4, ATP6V1F, ATR, BARD1, BAZ2A, BGN,
BRF1, BTAF1, BTN1A1, BTN2A1, C13ORF41, CATSPERZ, CCND1, CCND3, CCR10, CCT2, CCT5, CD207, CD79A, CDC27, CDK13, CEACAM5, CEBPZ, CELSR3, CENPT, CER1, CHAF1B, CIC, CLTB, CNN2, CNOT1,
COPS6, CPT1A, CRNKL1, CSTF2, CT55, CTNNA1, CTNNA3, CYLC1, DAPK3, DARS2, DBNDD1, DCLRE1C, DDAH1, DDX39A, DDX5, DENND4B, DHX15, DOCK5, DRG1, DUSP6, DYNC1H1, EDAR, EEF1AKMT2, EIF2S3, EIF5,
ELL2, ENTPD4, EPHA1, EPHA2, EPPK1, ERCC3, EVA1B, FAAP100, FABP2, FAM186A, FAM66D, FASTK, FGF7, FHL3, FN1, FOSL1, FRS3, FUT5, FUT8, GALNT14, GART, GET3, GGA3, GLMN, GLP2R,
GMEB1, GOSR2, GPATCH8, GPR171, GPRC5A, GRK6, GRN, GTF2A2, GYPA, GYPB, H1-6, H4C5, HIBCH, HIP1R, HK2, HMGXB4, HNRNPH3, HNRNPUL2, HOXA1, HOXB6, HOXD9, HS3ST3B1, HUNK, HYDIN, IK,
INTS3, IQCE, IRF8, ITGA10, IVL, JTB, KCNJ12, KCNQ1DN, KLHL20, KPNA3, KPTN, KRT18, KRT36, KRT8P12, KRTAP5-9, LDHAL6B, LIMK1, LINC03124, LOC100507009, LOC145678, LOC729164, LOC79999, LPAR1, LRRC49, LRRC75B,
LSM7, MBNL1, MEAK7, MEPE, MFN1, MICU2, MINK1, MIS18A, MON2, MPL, MTCH2, MYCBP2, MYO19, NAA80, NBPF10, NCBP2, NET1, NIN, NOC4L, NOCT, NPTX1, NRF1, NTAQ1, NTRK3, NUP188,
NUP50, OLFML2B, OPRM1, OR7E36P, OXLD1, P2RY13, PAK1, PAK2, PARP2, PAX5, PAXBP1, PDE1A, PFAS, PFKFB4, PFN1, PGP, PIP5K1B, PIWIL1, PLEKHA6, PLEKHO2, PLSCR3, PMS1, POLR1F, POT1, POU2F1,
PPP1R12A, PPP1R13L, PPP3CA, PPP3CB, PPT2, PRKAR2A, PRKRIP1, PRPS1L1, PRRX2, PSMA2, PSMD6, PSME3, PTBP1, PTPN11, PTPN14, PWP2, RAP1GAP2, RASAL2, RBM34, RBP3, RCAN3, RHCG, RIPOR1, RNF2, RNFT1,
RPL17, RPL23, RPL34, RPL4, RPL7, RRS1, RUNX2, SAP130, SCGB1D2, SENP3, SF3A2, SHCBP1L, SLC25A10, SLC25A22, SLC26A3, SLC30A9, SLC39A9, SLC4A7, SLC6A20, SLC7A5, SLC9A5, SLURP1, SMAD9, SMAGP, SMARCD1,
SNAP91, SNRPA1, SNRPB2, SNU13, SPINK5, SPSB1, SRPK1, SRRM1, SRRT, SSBP1, SSR3, STAMBPL1, STARD13, STK38, STRN4, STUB1, SULT4A1, SUN2, SYNJ1, TBC1D2B, TBK1, TCP10L3, TGFBR1, THSD7A, TIMM8A,
TMPRSS4, TNR, TOP3A, TRAM2, TRAPPC8, TUB, TXN2, UBE3A, ULK4, UQCRH, USH1C, USP34, USPL1, WASF2, WDR44, WDR77, XAB2, XRCC4, ZBP1, ZBTB14, ZNF165, ZNF207, ZNF3, ZNF506, ZNF574
